LJP007 HCC515 24H-SGI-1776-10
Homo sapiens, Enrichr library LINCS L1000 Chem Pert

Set type: genes differentially expressed after treatment with a drug or compound
Resource: https://clue.io/

Up-regulated or higher (99):
AARS1, AKR1C3, AMACR, ARHGEF3, ARMCX3, ASMTL, ASNS, ATF4, BEX1, CDK19, CPD, CST1, CST4, CTSA, CYP51A1, DEPTOR, DHCR24, DHCR7, DIAPH2, EIF2AK1, EIF4B, FADS1, FAM117A, FARP1, FHL1,
FOXO4, FRY, GPATCH8, H1-0, H2AC6, HMG20B, HMGCS1, HMOX1, HSD17B11, IDI1, IFITM2, INSIG1, IRS2, KCNAB2, KCNJ16, KLHL24, LAMP2, LDLR, LETMD1, MAOB, MAPKAPK3, MARCHF6, MSMO1, MXI1, NEAT1,
NEU1, NNMT, NPC2, NR1D2, NTRK2, NUPR1, ORAI3, P2RX4, P4HTM, PAN2, PBXIP1, PCBP2, PDK4, PHYH, PIGB, PIK3IP1, PLEKHB1, PNMA2, PRUNE2, PTER, PTPRG, PYCR1, RBKS, SC5D, SCD,
SCG2, SCNN1A, SERPINA1, SLC1A1, SLC39A8, SLC7A11, SNHG32, SORBS2, SULT1C2, SYT1, TAPBP, TIPARP, TKT, TLR4, TMPRSS3, TPP1, TSC22D3, TSPYL2, VAT1, WDTC1, WFDC2, WIPI1, XYLT1, ZDHHC4

Down-regulated or lower (99):
AQP3, ARL4C, ATAD2, ATP1B3, AUTS2, BIRC5, BPHL, CAVIN1, CCL2, CCNA2, CDC42, CDC45, CDK1, CENPU, CHIC2, CSRP2, CTSH, CXCL14, CYP3A5, DDX21, DDX3Y, DNAJC9, DTL, EFEMP1, EPHA3,
EZH2, FABP5, FAM162A, FAS, FERMT1, FGFR3, FOSL1, FRZB, FST, GINS1, GINS2, H2AX, HBEGF, HK1, HLA-DQA1, HLA-DQB1, HMGB2, HPGD, HSPA4L, ID1, IGFBP3, IGL, IL1RN, ITGA6, KLF4,
LUM, MAD2L1, MCM4, MCM5, MCM6, MCUB, ME2, MMP12, MOXD1, MX1, MYCBP, MYO1B, NES, NFIB, NOLC1, NR2F1, PCLAF, PCNA, PDGFRA, PDLIM1, PHLDA2, PLAT, PLBD1, PNP, POLE2,
PPIC, PRKAR2B, PTPRZ1, RFC2, RGS2, RPS4Y1, RRM2, S100A9, SFRP1, SIK1, SLC16A1, SLCO4A1, STEAP3, TFAP2A, TFDP1, TMEM109, TOP2A, TRIP13, TUBA4A, TUBB2A, TYMS, VRK1, ZFPM2, ZWINT
